Organism: Homo sapiens
Source: Harmonizome dataset NIBR DRUG-seq U2OS MoA Box Gene Expression Profiles
Set type: drug perturbation
Association: gene-drug perturbation associations by differential expression of gene following drug perturbation
Measurement: gene expression by RNA-seq

Increased expression (5):
- PDIA4 (protein disulfide isomerase family A member 4)
- SERP1 (stress associated endoplasmic reticulum protein 1)
- ATP5MC1 (ATP synthase membrane subunit c locus 1)
- NDUFA6 (NADH:ubiquinone oxidoreductase subunit A6)
- CDC20 (cell division cycle 20)

Decreased expression (2):
ELAVL1 PITHD1

Gene set: AA-56-JY17_0.1uM
Dose=0.1uM, Carglumic Acid, Carbamoyl Phosphate Synthetase 1 (CPS1) Activators targeting CPS1 (Novartis, 121396)
Link: https://pubchem.ncbi.nlm.nih.gov/compound/121396
